Organism: Homo sapiens
Source: CM4AI KOLF21J CRISPRi Gene Perturbation Atlas, Harmonizome

Up-regulated genes (232):
A2M, ABHD1, ABLIM2, ACADL, ADGB, ADORA1, AHNAK2, ALG6, ALK, ALOX15B, ANKRD29, ANO3, APOA1, ARHGDIB, ARHGEF15, ASB12, BACE1, BANF2, BARX1, BMP2, BTC, BTNL8, C1orf146, C1orf202, C2CD2L,
C2CD4B, C5orf47, CA1, CACNG3, CALML4, CASP8, CBLL1, CBLN1, CCDC74B, CD177, CD37, CD55, CD8A, CDC42EP1, CEL, CER1, CFAP299, CFAP52, CHRNA6, CLDN5, CLEC1A, CLEC1B, CNKSR2, CNTN6, CPB2,
CRIP1, CRYGN, CST5, CXCR4, DCST2, DDX4, DDX43, DGCR6, DNAH1, DNAH6, DNAI7, DNAJC12, DXO, EBF3, EDDM13, ENPP6, EPGN, EPHA3, EPSTI1, EREG, ETFDH, ETNPPL, EVPLL, FABP12, FAM43B,
FAM90A26, FBP2, FBXW10, FCER2, FGF9, FNDC7, FUT5, FYB2, GCNT3, GCNT7, GDNF, GGTA1, GIP, GMPR, GNA15, GOLGA6C, GOLGA8M, GP1BB, GPAT3, GPR150, GPRC5A, GYPB, H4C12, HAPLN1, HBA2,
HCRT, HERC3, HKDC1, HLF, HSD3B7, HSPB6, IER5L, IFITM10, IQSEC2, IRAG2, IRF5, JSRP1, KBTBD12, KCNA6, KCNH3, KCNS1, KLB, KLF2, KLHL34, KPNA1, LARP1, LBP, LCN1, LETM2, LGALS4,
LIME1, LMAN2L, LRG1, LRRC74B, LURAP1L, LY6K, MACIR, MAFA, MAP3K3, MAP3K5, MAPK9, MCHR2, MEIOB, MIGA1, MILR1, MMP21, MUC16, MUSK, MYOT, NDRG1, NHLH1, NPIPA7, NPR3, NR1H3, NSG2,
OIT3, OR1C1, OR2H2, OR2J3, OR6J1, OTX2, PALMD, PCDHGA5, PCNT, PCYT1A, PEX14, PFKFB1, PHOSPHO1, PICALM, POU2AF2, PRDM5, PRR19, PRSS51, PSKH1, PTPRQ, REV3L, RFPL2, RGS6, RHCG, RIPOR1,
RNF139, ROM1, RP1, SACK1D, SASH1, SCNN1D, SDSL, SEMG1, SFXN3, SGPP2, SLC10A5, SLC14A1, SLC1A4, SLC22A9, SLC36A2, SLC7A10, SMC1B, SMIM23, SMIM41, SNTN, SNX31, SNX5, SP6, SPINK1, SPOCK2,
STAB2, STAP1, SYCE3, TBX10, TCAF2, TCN1, TECPR1, TEP1, TLR2, TMEM100, TMEM191C, TMEM238L, TMEM255A, TNFRSF6B, TOM1L2, TPBGL, TPTE2, TREML4, TSEN54, TTC39A, UBTD1, UNC93A, VIT, VSIG10L2, VTCN1,
WDR31, ZAR1L, ZNF365, ZNF446, ZNF554, ZNF624, ZSCAN22

Silenced gene: SNRNP70
